Roxithromycin-312 mg/kg in CMC-Rat-Kidney-3d
Rattus norvegicus, Enrichr library DrugMatrix

Set type: genes differentially expressed in rat or human cells and tissues after a compound
Resource: https://ntp.niehs.nih.gov/drugmatrix/

Up-regulated or higher (278):
Snw1, Inhbe, Gga3, Marchf6, Nlgn2, Slc25a30, Mmp2, Uso1, Hipk1, Creg1, Rps17, Hspa5, Trrap, Anxa5, Myh9, Txnip, Coa5, Bgn, Vps51, Septin4, Cdc50a, Hspa8, Src, Agxt2, Cnot8,
Rai14, Maf, Anapc2, Rraga, Ubqln1, Ppp2cb, Bckdhb, Prpsap2, Plpp2, Cth, Olig1, Pttg1ip, Akr1a1, Ttyh3, Ahdc1, Tmt1a, Cryab, Wls, Hnrnpk, Banf1, P4hb, Mrfap1, Tff3, Spp1, Hmgb1,
Sertad2, Ccnt2, L1cam, Cbx6, S100a1, Ppp1r1b, Plec, Herpud1, Ctsl, Dock8, Lgals3bp, Glul, Pfdn2, Spon1, Cryz, Ldhb, Slc38a2, Wfdc2, Nr1d2, Tsc22d4, Kti12, Pah, Tacstd2, Smtnl2, Id3,
Rps11, Nsmaf, Acy1, Abhd14b, Slc22a2, Cdc42, Rbbp7, Slc4a4, Secisbp2l, Tmem50a, Calm3, Slc17a5, Sparc, Ctdsp1, Grhpr, Rnpep, Sert1, Hadh, Adora3, Rps19, Atp2b1, Hmga2, Fmo1, Odc1, Il33,
Uhrf2, Cops4, Cert1, Gclm, Tns1, Pecr, Zfp36l2, Nrbp2, Ubl3, Atp6v1c2, Atp5f1d, Ybx1, Cpt1a, Slc7a9, Fbxw5, Mat2b, Cdkn1c, Baat, Apoe, Cxxc5, Plpp3, Atp6v1c1, Snn, Atp6v1a, Bcr,
Bhlhe41, Use1, Cdk19, Sat2, Pts, Epcam, Dlg1, Irf7, Kmo, Osbpl9, Mag, Aifm1, Rap1gap, Mrpl43, Ccdc47, Pacsin2, Rere, Ddx6, Tacr1, Hk1, Slc27a2, Folr1, Ip6k1, Tmlhe, Emc3,
Cnn3, Ppp1ca, Podxl, Mpdz, Cltrn, Popdc2, Sostdc1, Snx33, Tsen34, Nedd4, Cxcl12, Slc6a18, Dst, Pcbp1, Tmem50b, Tln1, Cdh1, Amfr, Clcn1, Gnb1, Cpne3, Atp1b1, Arid2, Mgll, Fbxw11,
Prss8, Ube2j2, Mtarc2, Gc, Anpep, Krt7, Sf3b2, Cp, Lrpap1, Wbp2, Oplah, Rbpms2, Maf1, Thnsl2, Bach1, Manba, Clcnka, Bsnd, Galnt2, Isyna1, Ube2z, Lman1, Pgap6, Lyplal1, Ccni,
Ctnnal1, Igfbp5, Abi1, Man2c1, Eif5, Dus1l, Hand1, Prcc, Palm2akap2, Eef1b2, Fth1, Rps3a, Med1, Inmt, Add3, Pck1, Fbxo9, LOC100125365, Itm2c, Glb1, Plau, Mpp1, Mllt6, Glod5, Mif,
Isg20l1, S100a4, Pkp4, Hnmt, Smagp, Grn, Nr1h4, Sult1c2a, Rps8, Ypel3, Mrps5, Aldh6a1, Thada, Ednrb, Minpp1, Fst, Slc2a5, Umod, Mgp, Ciapin1, Rhoc, Rab29, Prlr, Fbln5, Nptxr,
Papss1, Hao2, Mrps35, Abcc1, Pcsk7, Churc1, Fcgrt, Csde1, Cx3cl1, Tcp1, Atp5f1c, Kcna2, Sft2d1, Hmgn1, Nfib, Tpt1, Dab2ip, Mecom, Sptbn1, Akap4, Cisd1, Gclc, Gsta3, Nudt4, Hsd11b2,
Ndufa3, Slc3a1, Cyb5a

Down-regulated or lower (322):
Abhd17c, Acaa2, Acadl, Acadm, Acads, Acat1, Acsm2, Actr10, Adh1c, Ahcy, Ak2, Ak3, Ak4, Akr7a3, Alas2, Aldh3a2, Anapc5, Ankrd13c, Apcs, Apoo, Arpin, Aspa, Atp5f1a, Atp5mc1, Atp5mc2,
Atp5mc3, Atp5mf, Atp5pb, Atp5po, Atp6ap2, Atp6v1f, Babam2, Bkgd, Bmal1, Bri3, Btg2, C1qc, Calb1, Calm2, Canx, Ccn2, Ccng1, Cd63, Cd74, Cdhr5, Cdkn2c, Cela1, Cept1, Ces1c, Ces1e,
Cfl1, Chchd3, Chpt1, Cisd3, Clns1a, Clpx, Clta, Cmbl, Cmpk1, Cnpy3, Commd9, Comt, Cops2, Cops6, Cops9, Cotl1, Cox19, Cox5a, Cox7b, Cpeb4, Cs, Csrp1, Ctbp1, Ctla2a, Ctsh,
Cul3, Cyb5b, Cycs, Cyp4a8, Dcxr, Defb1, Dek, Depp1, Dgkg, Dhtkd1, Dio1, Dlat, Dnajc15, Dnlz, Dnpep, Dohh, Dph3, Dpp4, Dram2, Dstn, Dusp3, Dusp7, Dync1li2, Dynll2, Echdc1,
Echdc2, Echs1, Eci3, Eef2, Egf, Eif2s2, Eln, Emc2, Enpep, Ephx2, Etnk1, Fads1, Fahd2a, Fbp1, Fn3k, Fos, Furin, Fxyd2, G6pc1, Gamt, Gatm, Glyr1, Gpm6a, Gpx3, Gsta2,
Gstm1, Gstt3, Gtf2b, H1f0, Hibadh, Hoga1, Hsbp1, Hspa4, Hspe1, Ibsp, Id2, Idh3g, Igsf11, Immt, Irf2bpl, Isoc2b, Kdelr1, Kgd4, Kiaa1191, Kmt2b, Kmt5a, L3hypdh, Lactb2, Lamp1, Ldha,
Ldhal1, Lgalsl, Lhpp, LOC103690178, Lrp2, Macroh2a1, Mapk8ip1, Mcee, Mdh2, Me1, Memo1, Mfn2, Mgat3, Micos10, Mpc1, Mpst, Mrpl11, Mrpl16, Mrpl28, Mrps12, Mrps18a, Mrps23, Mrps9, Msmo1, Msrb1,
Mtch2, Mtus1, Mvk, Ncbp1, Ndrg1, Ndufa10l1, Ndufa5, Ndufb11, Ndufb5, Ndufb8, Ndufs7, Nedd8, Nek7, Ninj1, Nme2, Npc2, Nrep, Nt5e, Ola1, Ostf1, Pabir1, Pacc1, Park7, Pbld1, Pccb,
Pdcd6ip, Pdia3, Pfdn1, Pfdn5, Pgam1, Pgk1, Pgrmc1, Pitpnb, Pklr, Plekhb2, Plpbp, Pmpca, Pnrc1, Polr2f, Prc1, Prdx1, Prdx2, Prodh2, Prph, Prxl2b, Psat1, Psmb7, Psmc1, Psmc4, Psmd6,
Psph, Ptpa, Rab11a, Rab17, Rab5if, Rack1, Rad23b, Ran, Ranbp1, Rbbp6, Rbp1, Retsat, Rfk, RGD1561181, RGD1564906, RGD1565157, RGD1565889, Rpl10, Rpl23, Rpl29, Rpl32, Rpsa, Rtcb, Sccpdh, Scnm1,
Sdcbp, Sdhb, Selenof, Selenop, Sephs1, Sephs2, Serp1, Skap2, Slc16a1, Slc22a1, Slc22a12, Slc22a18, Slc25a3, Slc37a4, Slc38a3, Slc45a3, Slc7a12, Slco1a1, Slpi, Snx5, Snx6, Sod1, Sod2, Sorbs1, Stard10,
Stard7, Stmn1, Stmp1, Stx7, Sub1, Sult1a1, Swi5, Tagln, Tagln2, Tatdn2, Tbc1d14, Tceal8, Tceal9, Tfrc, Tgm2, Tgoln2, Timm10, Timm13, Tmem14c, Tmem150a, Tmem183a, Tmem223, Tmem256, Tmem51, Tmem80,
Tsc22d1, Tsc22d3, Tsku, Tspan3, Tuba1b, Tubb4b, Tubb5, Txn1, Txndc15, Ugdh, Ugp2, UGT1A6, Upb1, Uqcrh, Urod, Vdac2, Vim, Vmp1, Ybx3, Zfp36, Zfx, Znrf1
